Set: RBPMS2
Species: Homo sapiens
Database: Harmonizome dataset LINCS L1000 CMAP CRISPR Knockout Consensus Signatures
Description: RNA binding protein with multiple splicing 2.  (NCBI Entrez Gene Database, 348093)
Link: https://ncbi.nlm.nih.gov/gene/348093
Set type: gene perturbation
Association: gene-gene associations by differential expression of gene A following perturbation of gene B
Measurement: gene expression by L1000 assay

Increased expression (250):
RPS4Y1, PRDX2, KDM5D, EIF1AY, PAK1, GATM, KIF20A, ANOS1, TMSB15A, SORL1, MDFIC, XPO7, PKIA, FABP4, F13A1, RBM3, MNDA, CYTH1, SSBP2, SELL, NID1, COPS7A, LGALS13, NELL2, PLAT,
DPYD, ENPP2, PBX1, DNMT3A, CYP4B1, LYZ, CLEC4A, C7, HHEX, ARMCX2, CD200, CD40, CPVL, OLFM1, SLC22A4, PPARG, MYO5C, ACTA1, COL4A3, TRMT5, NETO2, KCNJ15, IMPA2, LAMP3, RRS1,
KRT13, EEF1A2, SEPHS1, CPA3, TACSTD2, CA2, BIRC5, MS4A4A, BST2, THY1, HBB, FTO, SDC2, TPM4, LDB2, RNASEH2A, FHL1, NREP, TEAD4, IGFBP4, PTK2, CETN2, SLC16A5, INSIG1, THBD,
EDNRB, PUF60, KLHL41, ASAP1, DLGAP5, POLE2, TADA2A, SPARC, COX7A1, ANXA3, MID1IP1, TNNI2, CD93, FIS1, RPS6KA2, ALDH1A2, S100P, NES, FLT1, FCGR3B, SOX11, PODXL, APEX1, CEP15, NHERF1,
ZNF652, KCNJ2, PHC1, ALG8, DDX3Y, FOXM1, FABP5, ARNT2, TAF9B, CDCA3, GIMAP6, CCNA2, OIP5, DCLK1, NPTX2, PLCB1, NCAPH, BANK1, RFC2, MAL, SET, KRT7, IFI16, DPYSL2, CADPS2,
MYBPC1, AOX1, KIF23, MYH2, CD302, DCK, SPTAN1, RCBTB2, DCAF10, ADGRL2, AKAP8, SUMO3, TTN, TPM3, SFRP1, TRIB2, PLN, CXCR2, TNNC2, NTS, FGF13, HADHA, NANOG, TNNC1, PRIM1,
ASF1B, MBOAT7, TMT1A, FCGR2A, IDE, PDE2A, HNMT, SLC25A37, TFCP2, CHN1, PIP4K2B, GALNT12, ATP1A2, ADH1B, ADRA2A, DHRS2, DAPK1, KCTD12, LMNB1, MTHFD1, CDC20, NPL, HS3ST1, GUSBP3, RNF144A,
PHB2, ECHDC3, VEZF1, SERPINB9, HEY1, SALL2, GSTA1, TNS1, KIF18B, ARAP3, PLP1, MYOT, MYBPC2, PBK, MYBL2, SLC2A4RG, CDC42, PRKDC, USP13, ACAT2, SRSF1, SPC25, B3GALNT1, CD36, ALPL,
CLNS1A, STMN1, TBC1D4, HOXC6, MYL1, IQGAP2, RYR1, SLIT2, CDC42EP4, ELOVL6, RAD51AP1, ZNF551, PHACTR4, DCXR, CSRP3, TMEM204, THYN1, B3GNT1, CAVIN3, HYOU1, PDZD2, PIMREG, IMPDH2, ARMCX1, PUM2,
PNMA2, GPR183, RNF187, SRGN, IFT46, SAMHD1, KIF4A, TCN1, ZDHHC6, MYL11, KANK2, NUSAP1, EXOC5, SLC6A8, SUCLG2, F8, DZIP1, SUB1, BTBD3, CSTA, PTPRZ1, ID1, GCA, QKI, CDH5

Decreased expression (250):
XIC, PERP, MAP7, DSP, GAPDH, SAT1, FTH1, HSPA1A, CHAC1, IER5, APOD, PDHX, AREG, GADD45A, COMP, HMOX1, SCGB2A2, AOC1, TIMM22, JMJD6, HTRA1, DNAJC12, GPNMB, GEM, AKR1C1,
ENPP1, SCGB1D2, KANK1, AZGP1, ITGAV, NEAT1, AKR1C2, MYO6, AMDHD2, SERPINB2, SFRP4, VNN1, CDKN1A, CLTB, TUBB2A, ISG20, BIK, TM9SF3, SLC38A1, TPD52L1, NT5E, ECM1, INHBA, SGK1, ADM,
KRT14, AMIGO2, KLK5, CTSV, IFI6, CXCL8, IFI27, H2BC12, CTSD, TM4SF1, NEU1, AKR1C3, RND3, IGFBP1, CCL5, EIF5B, TIPARP, VTCN1, SCRG1, MMP7, PTK2B, ATP6V0E1, MVP, GJA1, ATF3,
SWAP70, SCPEP1, H1-2, RRAGA, ASS1, MT1G, TFPI2, TMBIM1, LGALS4, CTSK, FOXD1, COL9A2, CCL20, PRG2, KRT16, SFN, SLC39A14, ELOVL5, GGT1, SERPINE1, NDRG1, CLCN7, MICAL2, ENAH, PKP1,
DNAJB2, PTP4A1, PGAM1, KYNU, PXDC1, JUNB, CTH, ANXA4, MT1X, GPRC5A, CA12, MAP1LC3B, COL5A2, PIEZO1, RAMP1, LIMS1, H2BC5, MT1E, C3, VEGFA, COL6A3, TNFRSF12A, KRT5, ACOT13, MT1H,
RELB, KLRK1, CXCL2, KLK10, AHNAK2, CTSA, PCDH9, H2AC6, DUSP14, FAM162A, ALDH8A1, ABCF1, STK26, BRD2, NR0B1, OXTR, C1S, PLOD2, PMAIP1, LRRC15, EIF5A, SQSTM1, HSPA2, MXRA7, EPCAM,
C14orf132, YBX1, ATP1B3, SNAI2, KLK11, LOXL1, ACAN, HDAC9, RPS27L, SLC1A1, TAP1, TARP, PARP12, THBS2, LGALS3, SIK1, PDCD4, MT1HL1, FNDC3B, RGS16, SLC35D1, MTCH1, RAB29, TSPO, CDH17,
FHL2, PHF1, OAT, TNFRSF10B, TM4SF4, RRAGC, HSPH1, IPO13, SEC14L2, SPINK2, LAMC2, DNAJC6, RALA, SCGB2A1, NOL3, CEBPB, ANKRD12, MFGE8, FN1, IGHMBP2, SLC3A2, SNHG32, JUP, NUPR1, VPS4B,
PTPN7, COL17A1, SPRED2, GPX2, CA6, CFB, SUPV3L1, CYP1B1, VIL1, SERPINE2, SEMA5A, MLLT11, CD38, LCN2, RNF43, CST1, KLF10, CYP27B1, COX6A1, DDX3X, PRSS8, TUBA4A, ABHD2, UBE2L6, WSB1,
MISP, SCN3A, SOX9, RNF103, P4HA1, NEDD9, CDSN, DNTTIP2, CRYAB, CCNE1, CXCL3, EMP1, PRSS23, DNAJB1, MINK1, POLR2D, SNCA, FGB, ZC3H12A, CHPF2, SLC12A2, FEM1C, SERINC1, ABAT, MALL
